Set: PDE6B
Species: Homo sapiens
Database: Harmonizome dataset LINCS L1000 CMAP CRISPR Knockout Consensus Signatures
Description: phosphodiesterase 6B, cGMP-specific, rod, beta. Photon absorption triggers a signaling cascade in rod photoreceptors that activates cGMP phosphodiesterase (PDE), resulting in the rapid hydrolysis of cGMP, closure of cGMP-gated cation channels, and hyperpolarization of the cell. PDE is a peripheral membrane heterotrimeric enzyme made up of alpha, beta, and gamma subunits. This gene encodes the beta subunit. Mutations in this gene result in retinitis pigmentosa and autosomal dominant congenital stationary night blindness. Multiple transcript variants encoding different isoforms have been found for this gene. [provided by RefSeq, Feb 2009] (NCBI Entrez Gene Database, 5158)
Link: https://ncbi.nlm.nih.gov/gene/5158
Set type: gene perturbation
Association: gene-gene associations by differential expression of gene A following perturbation of gene B
Measurement: gene expression by L1000 assay

Increased expression (248):
FBXO11, JCHAIN, DNAJA3, CNN3, XIC, RNASE1, SNAI2, SCGB1D2, PEG10, CAV1, PRG2, THBS1, CTSK, SAMSN1, GJA1, PRKAR2B, SRGN, GALNT1, CLC, BASP1, SCN3A, SCGB2A1, NFATC3, CCND2, MS4A3,
PLK2, PRKAR1A, SERPINB2, STAB1, NDUFB6, MECOM, WASHC4, EVI2A, ARG1, LUM, ANXA3, PCK1, PSMD10, DEFA4, RPS5, ICAM2, VEGFA, PDGFC, SH3BGRL, GLRX2, CEACAM8, TPSAB1, ELOVL5, OSBPL8, PFN2,
PPM1B, APOB, LRRC17, SCGB2A2, DDI2, ALOX5, SMURF2, TMEM14B, WDR7, FXYD3, EREG, PITX3, GGH, UQCRQ, TSPAN7, RALB, CCL20, PTP4A1, SLC30A1, G0S2, FABP1, COXFA4, SLC38A4, AADAC, CYTL1,
LCP1, G3BP2, TMEM158, RIN2, SEC24A, CXCL11, CAPZA2, TIMM22, CD40, CLEC2B, LGALS1, NUP58, STAM, FKBP11, C1orf54, PPA2, CPB1, HAUS3, RRAGA, HINT1, NR5A2, ACSL4, NCKAP1, SEC23A, ZNF217,
HADHB, ACSL3, CPB2, RAD51AP1, ITGAM, SUCO, AP3S1, TMEM165, FCGR2B, MS4A4A, COCH, TNNT1, ARNT2, VEZF1, PAQR3, COX7B, LAMTOR3, SUB1, MAD2L1, C1D, CRY1, ARMCX3, DUSP11, CXCL10, ARHGAP29,
PTK2B, CAMK2N1, CYP4B1, HNRNPH2, C1QA, LPAR6, MEIS2, FABP4, MRPL13, SLC25A16, KRT23, ATF1, WT1, PRKACB, MMP8, RPA3, MRPS16, MORF4L2, COMMD10, ZFP36L1, ENPP4, CEBPB, TM4SF1, LEPR, FST,
H2AC8, DLEU1, IGF2BP3, PAFAH1B1, NSL1, CDC42EP3, MORF4L1, SIKE1, CYP1B1, FCN1, BMP2K, IGFBP1, NAMPT, PLIN2, KLK5, MTMR6, H1-4, TEAD1, BAMBI, IFI44L, LRIG1, ITGB1, ARPP21, G3BP1, GUCY1B1,
INTS12, LAMC1, TSC22D2, RAB2A, MYH10, SOCS5, APOBEC3G, EDEM3, COPS4, SAR1B, ALOX5AP, VAMP7, CDC73, CHMP5, NDUFS1, WDR12, APOC3, VPS13A, SMAD5, ENC1, DYNLT1, RNASE3, TMEM106B, TFR2, TBC1D9,
RRM2, SOX9, SV2C, VTCN1, NUP54, PPAT, RGL1, RASA1, OLFM4, PLA2G12A, MRTFB, MTTP, LDB2, PAK1IP1, NDUFS4, PSPH, LYPD1, DCN, MED21, BPI, CRP, KLHDC10, SPTSSA, TIMM8A, RXRA,
LAPTM4B, ZCCHC2, AZGP1, EIF4E, BCHE, TDO2, LST1, P4HA1, BEX3, IFI44, GPR65, LYPLA1, CANX, PFKM, TYROBP, GALNT3, PLK4, TEX30, SEC24D, HSPA13, RAI2, H2BC5, H2AC6

Decreased expression (250):
HOXC6, COQ8A, CEACAM5, MGP, TFF1, ALDH1A1, INSR, ADGRE5, SPRR2B, SPRR3, MAL, MVP, CLTB, RETREG1, STC1, AGR2, CHGB, ALCAM, IMPA2, DSG3, SPRR1A, AKAP8, CREB3L1, TNFAIP3, TAP1,
GSTP1, ERAP2, KLF6, ZMAT3, CDC20, FHL1, BLNK, FMO2, PROM1, SEL1L3, MUC5B, BHLHE41, AOPEP, PRF1, PTPRN2, RARRES1, MYBL2, KCNJ16, KCNJ15, ZNF185, ABCC3, GPX2, PPFIBP2, CTSZ, S100A7,
DEFB4A, POSTN, TWF2, CST1, FKBP5, AKR1C2, RHCG, ELF3, FABP7, AATF, VSNL1, PI3, MKNK2, KDM5D, LOXL1, GBP2, SF3A2, XPO7, PCDH9, JPT2, LYZ, ADAMTS1, AKAP12, SERPINB4, SPINK5,
CLIP2, CEMIP, IGFBP6, SYNE3, SERPINB6, EIF1AY, GSN, AKR1B10, GLDC, UCP2, NDRG1, PSMC3, TACC2, LY6D, ADAM28, ISG20, ADO, VPS51, ANGPT1, PLIN3, APOL1, CD3D, SFTPA2, ETFB, TIMM17B,
DHRS3, CYFIP2, HLA-B, RASA4, VLDLR, FLT3, ALDH3A1, SMAGP, CIAO3, HIP1, COG4, PLA2G2D, PUF60, IRAG2, CCND3, HLA-DMA, POLR2I, HACL2, IKBKE, NEBL, SPRR1B, MYCL, BTF3P11, YIPF3, DNASE2,
MAGEA3, SPINT1, RPS4Y1, DKK1, TNIP1, SLC47A1, TPM2, SPRY2, PAFAH1B3, RPH3AL, SORBS3, ST14, FUT2, NELL2, SASH1, TENM1, TRAF4, IL1R2, SLC46A3, GMDS, ALDOA, PIM1, NFATC1, CTSE, BMP4,
UBE2S, EIF4EBP1, STUB1, CD200, CXCL5, GAA, DEFB1, IRF4, TCF7, KRT6A, CD8A, SRC, STX1A, AKR1C1, CORO1B, RRBP1, STMN2, HMOX1, BPIFA1, CLU, TFEB, CYBA, NPIPB3, SNAP25, PLXNB2,
SORL1, SLCO2A1, PCCA, MYO5C, HLA-DPA1, ABCC5, RNASET2, CRYAB, PER1, NQO1, KLF7, MUC4, SPP1, MAP3K5, MOXD1, MAP7, MYH11, SPATA2L, TNFSF13, CHST2, MAPKAPK2, CDK6, SELENOP, TMED9, CXADR,
NT5DC2, TMPRSS11D, ILK, EPS8L2, EPRS1, BAX, ATP6AP1, SFN, SFRP1, HS2ST1, COXFA4L2, PAK6, ATP6V0E2, MYH7B, KLK13, TRIP13, LCK, MAGEA12, STIMATE, UBE2L6, LAT2, DDR2, KRT6B, BMP6, TCTA,
KYNU, PFKP, KRT18, CDKN1A, CSGALNACT1, SLC1A5, TLE5, FGFR1, UGT2B28, TGFA, DLST, GNA14, FLOT2, PLLP, PPP6R1, GNB5, BIK, CALCA, SLC4A4, PDK4, CALB1, MUC5AC, MFAP5, SYT17, TSPAN8
